# BRD-K49945136_GR 113808_HA1E_6.0_h_10.0_um

Organism: Homo sapiens
Source: Harmonizome dataset LINCS L1000 CMAP Signatures of Differentially Expressed Genes for Small Molecules
Set type: small molecule perturbation
Association: gene-small molecule associations by differential expression of gene following small molecule perturbation
Measurement: gene expression by L1000 assay

Increased expression (49):
- 1060P11.3
- A2M (alpha-2-macroglobulin)
- ALOX5 (arachidonate 5-lipoxygenase)
- ARG2 (arginase 2)
- BLNK (B cell linker)
- CD99 (CD99 molecule (Xg blood group))
- CHST1 (carbohydrate sulfotransferase 1)
- COLEC12 (collectin subfamily member 12)
- CRYBG1 (crystallin beta-gamma domain containing 1)
- CTSZ (cathepsin Z)
- CYBB (cytochrome b-245 beta chain)
- DPP4 (dipeptidyl peptidase 4)
- E2F2 (E2F transcription factor 2)
- EEF1A2 (eukaryotic translation elongation factor 1 alpha 2)
- FBLN1 (fibulin 1)
- FGFR2 (fibroblast growth factor receptor 2)
- FZD2 (frizzled class receptor 2)
- GCLC (glutamate-cysteine ligase catalytic subunit)
- HLA-DQA1 (major histocompatibility complex, class II, DQ alpha 1)
- KRT15 (keratin 15)
- LCN2 (lipocalin 2)
- LPAR6 (lysophosphatidic acid receptor 6)
- MAOA (monoamine oxidase A)
- MDK (midkine)
- MEIS2 (Meis homeobox 2)
- MMP12 (matrix metallopeptidase 12)
- MMP7 (matrix metallopeptidase 7)
- MUC4 (mucin 4, cell surface associated)
- MYO6 (myosin VI)
- NEFH (neurofilament heavy chain)
- NPEPL1 (aminopeptidase like 1)
- NR4A2 (nuclear receptor subfamily 4 group A member 2)
- OLFM4 (olfactomedin 4)
- PLPP3 (phospholipid phosphatase 3)
- PTPRE (protein tyrosine phosphatase receptor type E)
- RGCC (regulator of cell cycle)
- RTN1 (reticulon 1)
- S100A8 (S100 calcium binding protein A8)
- SERPINF1 (serpin family F member 1)
- SLC11A2 (solute carrier family 11 member 2)
- STIMATE (STIM activating enhancer)
- TCF4 (transcription factor 4)
- TMEM35A (transmembrane protein 35A)
- TRD (T cell receptor delta locus)
- TRDV3 (T cell receptor delta variable 3)
- TRIB3 (tribbles pseudokinase 3)
- TRIM2 (tripartite motif containing 2)
- VPS28 (VPS28 subunit of ESCRT-I)
- WDR7 (WD repeat domain 7)

Decreased expression (32):
ALCAM AREG CAB39 CELF2 CRISPLD2 CXCL12 CXCL14 CYP2J2 FCN3 FGF13 FRZB GGH HPRT1 HSD17B2 IGFBP5 IL6ST KLF6 LAPTM4B MACIR MAP7 MT1F PLAT PRPS2 RBP1 RPS11
SGCE SPATS2L SPINK2 STAT3 THBS1 TSPYL5 TYRP1
